Terfenadine_SW 1088
Homo sapiens, Harmonizome dataset Tahoe Therapeutics Tahoe 100M Perturbation Atlas

Terfenadine perturbation in SW 1088 cell line (Tahoe Therapeutics)

Set type: drug perturbation
Association: gene-drug perturbation associations by differential expression of gene following drug perturbation
Measurement: gene expression by RNA-seq

Increased expression (100):
- IGFBP3 (insulin like growth factor binding protein 3)
- TGFBI (transforming growth factor beta induced)
- NDRG1 (N-myc downstream regulated 1)
- IL6 (interleukin 6)
- MT2A (metallothionein 2A)
- EGFR (epidermal growth factor receptor)
- LRRFIP1 (LRR binding FLII interacting protein 1)
- KYNU (kynureninase)
- PRELID2 (PRELI domain containing 2)
- FTH1 (ferritin heavy chain 1)
- CD44 (CD44 molecule (IN blood group))
- HMGA2 (high mobility group AT-hook 2)
- FNDC3B (fibronectin type III domain containing 3B)
- EEF2 (eukaryotic translation elongation factor 2)
- COL5A1 (collagen type V alpha 1 chain)
- SERPINE2 (serpin family E member 2)
- NRXN3 (neurexin 3)
- ITGA2 (integrin subunit alpha 2)
- HLA-B (major histocompatibility complex, class I, B)
- FLNA (filamin A)
- ZC3HAV1 (zinc finger CCCH-type containing, antiviral 1)
- RUNX1 (RUNX family transcription factor 1)
- FNDC3A (fibronectin type III domain containing 3A)
- STC1 (stanniocalcin 1)
- CXCL8 (C-X-C motif chemokine ligand 8)
- HYCC1 (hyccin PI4KA lipid kinase complex subunit 1)
- NAMPT (nicotinamide phosphoribosyltransferase)
- TRIO (trio Rho guanine nucleotide exchange factor)
- GBE1 (1,4-alpha-glucan branching enzyme 1)
- HSP90AA1 (heat shock protein 90 alpha family class A member 1)
- IGF2 (insulin like growth factor 2)
- FAM13A (family with sequence similarity 13 member A)
- SEMA5A (semaphorin 5A)
- FMNL2 (formin like 2)
- AVL9 (AVL9 cell migration associated)
- VEGFA (vascular endothelial growth factor A)
- PTPN14 (protein tyrosine phosphatase non-receptor type 14)
- ESYT2 (extended synaptotagmin 2)
- NFE2L1 (NFE2 like bZIP transcription factor 1)
- RABGEF1 (RAB guanine nucleotide exchange factor 1)
- ZNF148 (zinc finger protein 148)
- MMAB (metabolism of cobalamin associated B)
- PLOD2 (procollagen-lysine,2-oxoglutarate 5-dioxygenase 2)
- VEGFC (vascular endothelial growth factor C)
- RPS12 (ribosomal protein S12)
- IMMP2L (inner mitochondrial membrane peptidase subunit 2)
- HIVEP2 (HIVEP zinc finger 2)
- TIMP3 (TIMP metallopeptidase inhibitor 3)
- SAMD4A (sterile alpha motif domain containing 4A)
- SLC2A1 (solute carrier family 2 member 1)
- SYNPO (synaptopodin)
- BACE2 (beta-secretase 2)
- RPS17 (ribosomal protein S17)
- LOX (lysyl oxidase)
- NCOR2 (nuclear receptor corepressor 2)
- CHD1 (chromodomain helicase DNA binding protein 1)
- PTPN12 (protein tyrosine phosphatase non-receptor type 12)
- RPL11 (ribosomal protein L11)
- MAP4K4 (mitogen-activated protein kinase kinase kinase kinase 4)
- PLP2 (proteolipid protein 2)
- RPS2 (ribosomal protein S2)
- ZNF395 (zinc finger protein 395)
- MSN (moesin)
- CDH13 (cadherin 13)
- ZMIZ1 (zinc finger MIZ-type containing 1)
- DCBLD2 (discoidin, CUB and LCCL domain containing 2)
- VIM (vimentin)
- GSE1 (Gse1 coiled-coil protein)
- ZBTB20 (zinc finger and BTB domain containing 20)
- ZCCHC7 (zinc finger CCHC-type containing 7)
- ALK (ALK receptor tyrosine kinase)
- SLC4A7 (solute carrier family 4 member 7)
- FN1 (fibronectin 1)
- NR3C1 (nuclear receptor subfamily 3 group C member 1)
- TTC3 (tetratricopeptide repeat domain 3)
- FER (FER tyrosine kinase)
- SRRM2 (serine/arginine repetitive matrix 2)
- HUWE1 (HECT, UBA and WWE domain containing E3 ubiquitin protein ligase 1)
- TEAD1 (TEA domain transcription factor 1)
- YEATS2 (YEATS domain containing 2)
- BTBD9 (BTB domain containing 9)
- EPAS1 (endothelial PAS domain protein 1)
- SYNJ2 (synaptojanin 2)
- RAB2A (RAB2A, member RAS oncogene family)
- SMYD3 (SET and MYND domain containing 3)
- ATP2B1 (ATPase plasma membrane Ca2+ transporting 1)
- ZNF638 (zinc finger protein 638)
- AGAP1 (ArfGAP with GTPase domain, ankyrin repeat and PH domain 1)
- TPR (translocated promoter region, nuclear basket protein)
- AKAP12 (A-kinase anchoring protein 12)
- FBXL7 (F-box and leucine rich repeat protein 7)
- NBAS (NBAS subunit of NRZ tethering complex)
- TNIP1 (TNFAIP3 interacting protein 1)
- ANTXR2 (ANTXR cell adhesion molecule 2)
- RBM25 (RNA binding motif protein 25)
- RPS3 (ribosomal protein S3)
- RAI14 (retinoic acid induced 14)
- FOSL1 (FOS like 1, AP-1 transcription factor subunit)
- MBNL1 (muscleblind like splicing regulator 1)
- CACNA1C (calcium voltage-gated channel subunit alpha1 C)

Decreased expression (100):
HSPA5, HSP90B1, COL1A1, COL1A2, GAPDH, PTMA, SPARC, CANX, AHNAK, P4HA2, SDC4, OGA, CAVIN1, HLA-C, UBC, CALU, RRBP1, CYP1B1, ANXA2, ITGA5, TUBB, TPM4, VCL, WSB1, P4HA1,
MAP1LC3B, ERC2, SAR1A, SCD, RHEB, PDIA4, PRSS23, TBC1D23, THY1, TFG, CTNNA1, TM4SF1, SPDYA, ENO1, S100A10, RLF, COL5A2, COPB1, HDLBP, CAPZA1, ITGB1, GNB1, DSTN, CALM2, HMGB2,
TMEM158, FKBP10, H3-3B, TMEM41B, GOLGA4, ANKRD28, CAPN2, PDE10A, CAV1, NALF1, HM13, GCC2, PALLD, HBP1, KLHDC10, YIPF5, SLC16A1, IKBIP, PSD3, GNAS, TMED9, PRRC1, ADM, ARPC2, ZFAND3,
CD109, UBE2H, FSTL1, CD99, ADNP, RPS23, HNRNPA2B1, ELF2, YWHAB, RAB10, SKP1, CKAP4, ERO1A, THRAP3, RHOA, ZNF207, DIAPH3, RPS24, USP3, NUCKS1, EIF4A1, CLIC4, TOP2A, EMP1, ACSL3
